Set: CLK1 knockdown 96h HEPG2
Species: Homo sapiens
Database: Enrichr library L1000 Kinase and GPCR Perturbations
Set type: genes differentially expressed after knockdown, knockout, mutation or overexpression of the named gene
Resource: https://clue.io/

Up-regulated or higher (300):
PKNOX2 ATG14 CHMP7 SALL1 PTPN11 MRTFB PLCB2 CCT8L2 ONECUT1 STAM2 CASP2 NKAPD1 DNAI4 COQ7 SMIM8 IL23A STXBP1 HIRA NOSIP PGC MRPS22 MAU2 NCK1 POT1 TEP1
DNAH2 PFKFB1 DLGAP1 CACNA1H KANSL2 SF3A2 COX7A2 CACNA1I EDEM2 TUBGCP4 CFLAR PLSCR1 MRAS BCKDHA CRBN TINF2 TOP3B ATG7 SIRT5 KIAA0753 NBR2 HOXB1 ZNF148 DVL2 ACP1
RPL24 DRICH1 EIF3J GATA4 EXOSC2 PCDHGA3 NDOR1 GUF1 ACSM5 NSA2 KCNE2 UTP6 B9D1 CD226 ATP6V1G1 ITSN1 PELO LMBR1L HOXA3 TYR TMEM94 RGS20 MICOS10P1 EFCC1 SRR
MAPK4 DMAC2 KCNJ8 KLHDC10 WDR25 BEX1 RRAGB RPL27 MSL3 PRKAR1A IFT27 RBMXL2 BRD7 ZNF189 NUP205 CREG1 CDKL2 PIWIL2 H3-4 PCYT2 SUPT16H CST1 LOC57399 ZEB2 EPM2A
CR1 NUP188 RPS14P3 ARL2BP LOC100131510 ARHGAP4 MTNR1B SLC6A15 FBXW11 PIK3R2 PCNX2 CDK10 COPE AMZ2 ACTB LPO CNOT8 ENPP1 GRM2 ITGAL ERCC1 CCDC57 CBX4 MRNIP ETV1
SUMO2 ATP6V0A2 KPNB1 KATNA1 RPS27A TTPAL GPX3 ZNF3 ABCC6 CPNE1 ERC1 ULBP1 EPX AMELX RTEL1 LOC100131298 DDX5 ZNF613 PJA2 MBD1 G3BP1 ALPK1 GARRE1 MRM3 FSTL4
AP3B1 PAAF1 AOC2 DCAKD UBE2V2 ZC2HC1C TBC1D22B HNRNPF KCNMA1 CPLANE2 TAF1 DTNB ADCY2 CILK1 ACSL4 FYN SNX1 TRIM66 ARHGEF15 DLAT RARA ADRB1 KIR3DX1 CD1B ST8SIA1
NONO SNAPC3 CCT6B ZNF701 ABHD14A CCDC85B SLC7A6 R3HDM4 PRPF40A DYNC1LI1 POM121L2 MTTP TPK1 THAP1 SCN3A CCDC30 MAPK8IP1 HES1 ST7 CYP19A1 F7 NPR3 SLC35F6 CD1D NEU1
GRIN2D RFX1 GAST CCDC7 FBXO38 CEP43 SLC2A8 VNN3P GSTA3 CCT8 SMARCA5 TSEN34 CDC45 UBA6 CFP CIDEB CHORDC1 LMX1B DDR1-DT PAX1 CDC37 LIPA TMED7 RPS4X BAZ1B
OSBPL9 GNL3LP1 TRMO SUPT7L ICE2 IQSEC3 GADD45A THOC2 ZNF79 PSMD6 DDX28 PPP2CA LZTFL1 SPAG11A EIF6 NAB2 DBH DMRT1 MLH1 SPG21 EEF1G MACROH2A1 RPGRIP1 MKRN7P FAM76A
BFAR KRT33B VPS53 RPL6 HSPBP1 F2RL2 COIL HERC4 ACVR1B YTHDF2 CNGB1 SCML1 CRELD1 NCBP1 RPL35A COL4A4 DRG1 BTNL3 NAT9 CCDC69 DNAJC8 RPS18 KCNJ5 PSMA6 RBBP9
PTCD2 ZSCAN26 GVINP1 GNG13 MC2R SLC4A5 DCHS2 FAM224A GATB RGS14 RPL15 FLOT2 CLPX SRSF1 SMU1 PRL POLR2A PRDM10 MTIF2 ZNF197 CPSF4 KIZ GEMIN8 RSAD1 SLC35E1

Down-regulated or lower (300):
KCTD2, MNDA, UBR5, RNH1, CD177, ITSN2, JMJD7, H4C4, TIMM10B, USP53, CCDC9, PYCR1, C1orf50, FAM3A, AMD1, HRH3, RASA3, LCAT, REEP2, SMPDL3B, NHERF4, ENTPD6, PPIP5K1, SNU13, CFTR,
SEL1L, RPL39, SLC25A44, CNTNAP3B, LLPH, MEGF6, RND3, MAP6D1, TCL6, TIMM8A, OPRD1, SCN2B, THUMPD2, KCNK10, SPAG7, GRIN2B, BICD1, ATP5MC3, NRP1, HIF1AN, CRX, SUMO3, DOCK5, PIK3R1, SSTR1,
ACO2, MGAT3, BNIP1, ZNF358, ITPKB, ZMYM3, TMPRSS5, STK38, GP5, CTDSP1, LTK, JPH2, SEC61A2, CPA2, SCN1B, SNTB2, MCM3AP-AS1, EIF3K, LTBR, LRRC3, NTN3, FLJ20712, EMX1, TBX4, USP19,
TMEM127, CAPN15, BID, PLA2G3, VEGFC, SFT2D2, SARDH, TRIB1, ACHE, GPR25, HLA-DRB6, SCNN1D, OR1F2P, HSPA12A, FN3K, QPRT, MMP15, NIN, ATP6V1B1, NEDD4, KCNH1, THRA, ATXN1, USP34, PIP4K2A,
GRIK4, TRIM62, SDHB, FOXJ3, HROB, LIN7B, GLRX2, MAP4K2, CDKN3, MTA1, GLRA1, FLJ11710, GPR135, HCRTR1, PAX5, COL6A1, DDR1, APPL2, BMP2K, PPIE, SCLY, OGDH, LILRP2, PDPK1, NUDT2,
SPHK1, NPLOC4, NAA80, MUSK, POLA1, NLRP2, NUP153, INS, AP1B1, CABP2, EPB41L2, DICER1, DNM2, MMP8, PKP1, TNK1, SLC12A3, CENPI, GRN, CCDC134, MAGEC3, SLC25A42, SDC1, PAM, CD47,
TYRO3, VDAC2, LINC01711, ICOSLG, SLC67A2, DOCK6, B3GALT5, LCK, ATP6V1G2, CCDC82, KIAA1614, GABRB2, DLEU2, NXPH3, PHLPP2, CAPZB, PLCXD1, TCP10L3, BORA, USP32, GPR32, HS3ST1, PCBP3, PCSK7, CTDSPL,
DNMT3L, UCN, ATG4B, PKMYT1, CCDC25, FOCAD, SLC8A1, FBXW4P1, GDAP1L1, BAD, RHBDF1, KREMEN2, KRT19P2, LAT2, EEF1A1, CPLX2, ZZEF1, LOC145678, HTR6, DIO3, LAMP1, ADAM20, NCR1, MAN1A2, SZRD1,
ACAD10, MPL, TMCC2, PSMC3IP, CNGA1, MAGEA11, DKFZP586I1420, SGCD, ZNF266, XPO4, GPD1L, TRPM3, TSR2, ZBTB7A, CEMIP2, GTF3C1, NCOR2, ELMO3, SSR2, DSCC1, PTAFR, SOCS3, LMF1, PAK2, ASIC1,
ARID5A, PYCR3, GNRH2, TRAF2, SLC49A3, PPP4C, GRIP2, ATAD5, NEUROG3, FBXO41, MYH14, SH3TC2, CHRD, NRIP1, ADARB1, DNAH17, PIAS2, CBLC, DOP1B, NEURL1, CHPF2, ASIC4, PSMA1, SBSPON, WARS2,
FAAP100, EN2, FAM168A, FAT1, PARD3, PTGIR, HTR7P1, SFRP5, ZNF460, TMEM39A, FLJ42627, KIF15, MTMR9, MC1R, ATP6V0C, BTG2, HIVEP3, KRT37, ZNF771, TFIP11, BMP8A, INSL6, CATSPERG, NPAS3, TARDBP,
MCM3AP, PEX1, POLE, WASHC3, RPS23, SPTB, TFRC, LPCAT4, CTSK, CRYAA, C1orf105, CHRNG, FAM186A, FKBP6, UBXN4, HSD17B11, ATP6V0A1, DLGAP5, HACD3, NCF1C, ADPRM, ZBP1, CDK3, KCNAB3, TXNRD2
